Organism: Homo sapiens
Source: Enrichr library LINCS L1000 Chem Pert
Set type: genes differentially expressed after treatment with a drug or compound
Resource: https://clue.io/

Up-regulated or higher (24):
AFF1, ARHGAP28, ATF4, CALY, CBFA2T2, CDH2, CR2, CYP2W1, DDX49, DKC1, DSG2, EP400, FASTKD1, GINS3, GNAI3, KDELR2, LOXL1, NAXD, NOTCH1, TJP1, ZNF821, ZNF83, ZNF862, ZNF91

Down-regulated or lower (32):
- ABCC6 (ATP binding cassette subfamily C member 6)
- AKT1 (AKT serine/threonine kinase 1)
- ATF1 (activating transcription factor 1)
- ATXN7L1 (ataxin 7 like 1)
- AURKA (aurora kinase A)
- CDC40 (cell division cycle 40)
- CDKN2D (cyclin dependent kinase inhibitor 2D)
- CXCR5 (C-X-C motif chemokine receptor 5)
- DMPK (DM1 protein kinase)
- EFCAB11 (EF-hand calcium binding domain 11)
- EIF1AX (eukaryotic translation initiation factor 1A X-linked)
- EIF2B3 (eukaryotic translation initiation factor 2B subunit gamma)
- EIF2S1 (eukaryotic translation initiation factor 2 subunit alpha)
- EPAS1 (endothelial PAS domain protein 1)
- EPB41L2 (erythrocyte membrane protein band 4.1 like 2)
- ERAL1 (Era like 12S mitochondrial rRNA chaperone 1)
- FBLN1 (fibulin 1)
- FCN1 (ficolin 1)
- FERMT2 (FERM domain containing kindlin 2)
- GAR1 (GAR1 ribonucleoprotein)
- GRIN1 (glutamate ionotropic receptor NMDA type subunit 1)
- HEMK1 (HemK methyltransferase 1, mitochondrial release factors N(5)-glutamine)
- HNRNPH3 (heterogeneous nuclear ribonucleoprotein H3)
- HTR3A (5-hydroxytryptamine receptor 3A)
- ILK (integrin linked kinase)
- LHCGR (luteinizing hormone/choriogonadotropin receptor)
- LRPAP1 (LDL receptor related protein associated protein 1)
- PHGDH (phosphoglycerate dehydrogenase)
- PLK1 (polo like kinase 1)
- TLCD3A (TLC domain containing 3A)
- UGDH (UDP-glucose 6-dehydrogenase)
- XPNPEP1 (X-prolyl aminopeptidase 1)

Set: CPC006 PC3 6H-BRD-K31342827-12.12
